APTO-253_LoVo
Homo sapiens, Harmonizome dataset Tahoe Therapeutics Tahoe 100M Perturbation Atlas

APTO-253 perturbation in LoVo cell line (Tahoe Therapeutics)

Set type: drug perturbation
Association: gene-drug perturbation associations by differential expression of gene following drug perturbation
Measurement: gene expression by RNA-seq

Increased expression (100):
HSP90AA1, MYO1E, FRMD5, IL1RAPL1, CD55, SLC12A2, SPINK13, ZSWIM6, LOC105378220, OXSR1, EZR, KRT18, IMMP2L, RIMKLB, RPL3, CATSPERB, HSPA8, MYO5B, PDE4D, MSI2, ITPRID2, ALCAM, LGR5, PDZD8, MPRIP,
OAS3, SLCO1B3-SLCO1B7, INTS6, MUC13, SP100, TRAPPC9, EIF4G1, FBXO11, DSG2, DCBLD2, PPP3CA, EEF1A1, CTBP2, LGALS12, ATP2B1, DST, ARIH1, GPRC5A, LOC102724023, DNAJA1, LMO7, PELI1, DIAPH1, F3, OSBPL8,
FNIP1, NAB1, PKM, SLTM, ABTB2, PSD3, FOXO3, PARD3B, CLIC5, PLEKHG1, SLC6A20, NPSR1, FMNL2, PRKDC, DOCK5, RNF213, OGDH, APP, SLC5A3, UBAP2, NR4A3, POTEF, ENO1, MYH14, ESYT2,
HSPH1, VTI1A, RASAL2, CAV2, FHIT, PALLD, CXCL8, LPP, SGMS2, L3MBTL4, EIF4A2, RABGAP1L, MYL6, PTPN11, SPTAN1, NABP1, PLK2, SUMF1, TXNIP, GLS2, OSBPL10, GMDS, PIK3AP1, UBE2E2, WWOX

Decreased expression (100):
TPT1, MDM2, EPS8, RPS6, RPLP1, RPS12, HSPA5, GFPT1, RPL37A, TMSB10, RPS8, RPLP2, RPS3, GOLGA4, RPS23, GARS1, GAPDH, EIF1, AKAP9, RPL35A, RPLP0, RPL11, RPS13, RPS29, RPS19,
RPL13A, SLC7A11, RPL12, BACE2, RPS25, MON2, RPL26, ITGA2, PLAC8, RPS27A, RPL31, RPL9, SHROOM3, GDF15, RPL34, HSP90B1, PRELID2, PTMA, DSCAM, ABHD17C, ITGA6, TTC3, RPL27A, ACTG1, BTBD9,
ASNS, TNFRSF10B, S100P, PKP2, TAF1D, SERPINE2, RPL37, TBL1XR1, PABPC1, TAX1BP1, RPS21, GCNT3, RPL5, HLA-B, PAG1, NAP1L1, RPS16, RPS27, RPL23, CALB1, RPL19, RBPJ, RPS24, MYO6, PTPRR,
RPL30, RPS20, CCPG1, RPL36, SETD5, PRSS3, RPL38, RACK1, RFX3, PTPN13, ANTXR2, TXNRD1, PNISR, RPS11, ANKRD11, OGA, HMGA1, BAIAP2L1, HNRNPH1, PCDHB16, GCC2, ELF3, TMEM41B, FOXO1, TRIM2
